# GJB2

Organism: Homo sapiens
Source: Harmonizome dataset LINCS L1000 CMAP CRISPR Knockout Consensus Signatures
Set type: gene perturbation
Association: gene-gene associations by differential expression of gene A following perturbation of gene B
Measurement: gene expression by L1000 assay

gap junction protein, beta 2, 26kDa. This gene encodes a member of the gap junction protein family. The gap junctions were first characterized by electron microscopy as regionally specialized structures on plasma membranes of contacting adherent cells. These structures were shown to consist of cell-to-cell channels that facilitate the transfer of ions and small molecules between cells. The gap junction proteins, also known as connexins, purified from fractions of enriched gap junctions from different tissues differ. According to sequence similarities at the nucleotide and amino acid levels, the gap junction proteins are divided into two categories, alpha and beta. Mutations in this gene are responsible for as much as 50% of pre-lingual, recessive deafness. [provided by RefSeq, Oct 2008] (NCBI Entrez Gene Database, 2706)

Increased expression (249):
CA2 S100P SLC25A46 ARG1 SELENOP XIC NUSAP1 LTF SORD HAL TUBB2A MAGEA3 UGCG CKS2 TPD52 BANK1 SPR CXCL13 CEACAM8 HSPA4L FGFR3 GPR37 H2AC6 MMP9 SHTN1
RHOB FZD5 PON2 HTATIP2 PTER ALDH5A1 CHKB DEFA4 GOLM1 S100A10 RXYLT1 SLC30A1 CCL14 MAGEA12 MAGEB2 ITM2C CLC XK IRS2 ANXA3 F13A1 TSC22D1 TSPAN13 PDP1 PPBP
GRB14 SLC7A5 MMP8 ETS2 GAB2 MAP7 SATB2 TSPAN8 DCK CRK DNAJC6 HHEX SLC7A11 TMEM176B KPNA4 ATP6V1C1 ENPP2 IFI27 HSPD1 TAL1 IRF7 BLVRB NFE2 HACD3 CSNK1A1
NAMPT NBPF10 TNNT1 BIRC3 RAPGEF4 EXOC5 RASGRP3 PCCA ELL2 WASL CCT8 PILRB RNF167 MAFB MFAP3L IFI30 EZR SLC26A3 CYP4F3 MAP1LC3B MAGEA1 ITGA6 OLFML2B FUCA1 DAXX
QPCT PTBP3 CHN1 SCAMP1 EGR3 GADD45A WSB1 PPIF MTUS1 CLDND1 DNAJC15 RTN2 THY1 SLC35F2 PMAIP1 CPD PPP2CB RBM47 MS4A3 HBD TIPIN TOM1L1 SLC25A37 TRIM9 TMEM106B
ARAP2 MID1IP1 SLC35A3 HSPE1 ZNF195 ZNF165 TEX10 TPST2 DYNLT3 BMP2K STK17A CBFA2T3 FA2H HSPB1 MPO PKP2 MCL1 MS4A1 TRIM58 SGPP1 LLGL2 SEL1L3 NAT1 ITGB3 PPP4R3A
CD55 ATOX1 SIAH2 PAICS S100A12 H2BC5 MYO1D DRC9 RIDA UBE2H MCUR1 RELB CDKN3 GNA13 GABPA POU2AF1 OGDHL EGR1 MRS2 PPM1H AHSP GGH RALGPS2 ISG15 BCL2L1
NHS H1-0 ATP5PD ZNF267 H2BC12 OSBPL3 ATF3 PIP5K1B RAMP1 SIRT3 INSR ARHGAP29 MKI67 TSEN2 CDH17 BPI BIK MEPCE STAT1 MRPS33 TPM4 PGGHG HSD11B2 HPCAL1 SDC4
LMO2 CYB5R4 LGALS4 ZKSCAN1 CD22 CNOT4 ALAS2 RASGRP1 SLC1A3 GALNT12 OSGIN2 ENTPD1 ZNF281 CHN2 DCAF10 PLA2G12A EIF2AK2 DNAJB9 TBC1D4 SLC6A1 PPP1R16B MNDA NIP7 NDUFAF4 PMS2P3
CAB39 LIAS TMEM38B H1-2 TFRC SCARB2 RCHY1 CES3 MICB MOCS2 FOSL1 NEAT1 TERF2 CHD1 PAWR RBL2 GABARAPL2 PLS1 CLCN3 RNF14 MFHAS1 TGFB1 PGCKA1 CHORDC1

Decreased expression (250):
TM4SF1, SFRP1, MGP, CHRDL1, RPS4Y1, CRABP1, FABP4, AKR1C2, APOD, ADAMTS1, GAS1, FBLN1, PDGFRA, VTCN1, GPC3, ACTG2, LDOC1, DPYD, PTN, FHL1, GABRP, POLR2D, SRPX, IKBKE, AMIGO2,
IGFBP6, RARRES1, EFEMP1, PPP1R3C, TIMP3, LTBP2, NTRK2, PTGIS, CHI3L1, VLDLR, MIA, KRT14, MMP7, CYP1B1, EXT1, ATP6V0E2, MEIS2, ADH1B, KRT7, KRT17, FXYD6, SPOCK1, ADGRG6, CRIP2, SOX11,
ACTC1, KANK1, MFAP5, ADIPOQ, AKR1C1, KRT5, GSTM3, LCP1, RTN1, CXCL12, SRC, PDLIM3, MYH11, TAGLN, DCN, SERPINF1, RGS4, RHOBTB1, ADGRL2, A2M, S100A8, FMO2, LGALS13, ROBO1, P3H2,
SERPINA3, GPX2, FN1, CRLF1, ARID4A, SYNM, ZNF185, CNN1, AKR1C3, SOX10, SV2A, TGFBR3, PENK, SOD3, PLIN1, AMH, GSDME, PLCB1, ALDH1A1, TMX4, C3, KRT15, ID1, TRIM29, MTMR11,
NIBAN1, SSPN, ELN, CFH, NTS, HSPB7, SLC4A4, ALDH1A3, FBLN5, KIF20A, KCNMB1, PSCA, NES, LPAR6, FOLR1, MN1, AK4, SFRP4, LAMA4, PIP, GPX7, ACTA2, DDR2, RAB4A, CRYAB,
CAVIN3, MEOX2, MPZL2, CEP57, PLA2G2A, NEDD9, LIMCH1, BTF3P11, F3, LMOD1, TP63, FEZ1, DHRS3, RERE, CIDEC, ACLY, MFAP4, GPX3, PLAT, COL9A2, COLEC12, GNAS, ALCAM, KDM5D, OGN,
ITM2A, TUBA1A, SSR2, ATP9A, NUPR1, HOXA5, COL14A1, FST, GGT1, PAPSS2, CKAP4, AFP, WWTR1, SCRG1, C1R, FGFBP1, ID4, ZMYM2, MYOC, VEGFC, TSPO, CALML3, DLK1, SIRPA, HADHA,
ISLR, RIPK4, LY6E, NELL1, GGTLC1, IL1R1, CD48, PPIB, PGC, COL16A1, DEPTOR, PLXNA2, L1CAM, PKIA, ACKR3, GAL, C7, SLC6A8, NNAT, TPM2, KLHDC3, PLN, PRSS21, NFE2L2, PBX3,
STAT5A, LGR5, DUSP2, ARMCX1, SEMA3C, XPNPEP1, COL4A6, DES, SLC5A6, FRZB, BDKRB1, PDZRN3, ARHGAP15, SPHK1, CD38, OXA1L, SPART, AOC3, EFS, XYLT1, AOX1, DOK5, CITED1, THBS4, DIXDC1,
MALL, NR2F1, DIPK1A, DPP4, GLT8D2, CALR, COMP, DNAJB6, FAM234B, GPD1L, LMO3, CFB, CETN2, PTGER4, SLIT2, ELF5, NFIB, TMED10, GSTA4, ACVR2A, INAVA, C2CD5, FAT2, SIX2, FASN

Link: https://ncbi.nlm.nih.gov/gene/2706
